Terfenadine_COLO 205
Homo sapiens, Harmonizome dataset Tahoe Therapeutics Tahoe 100M Perturbation Atlas

Terfenadine perturbation in COLO 205 cell line (Tahoe Therapeutics)

Set type: drug perturbation
Association: gene-drug perturbation associations by differential expression of gene following drug perturbation
Measurement: gene expression by RNA-seq

Increased expression (100):
LMO7, SCD, MACC1, SPTBN1, LRCH1, MBNL2, MYO1E, EPS8, B4GALT5, FTH1, FTL, NDRG1, ZNF292, ERO1A, AKAP13, GFPT1, TMC5, CXCL8, B2M, YWHAZ, TSC22D1, COG6, DNAJC3, SIPA1L2, PDIA3,
FNDC3A, KLF6, SEC31A, ELF3, GOLGA4, TTC3, MGAT5, AKAP9, MAN1A1, CLDN4, CREB3L2, LCN2, HSP90B1, EHF, UBL3, ERC2, PDZD8, DSCAM, XDH, ARHGAP5, ERBIN, FHL2, UBR2, SFTPA2, SLK,
PGK1, TM9SF2, NEDD9, SEC24A, COPA, TXNRD1, EFNB2, FOS, RNF149, SEC24D, CTNNB1, HKDC1, NAMPT, SOX9, FHIP1A, P4HA1, DPP4, P4HB, EIF1, TJP1, RBM47, SPAG9, ARHGEF12, SRRM2, ZBTB43,
EEF2, AFF4, SF3B1, UBAP1, ARIH1, ARGLU1, ACBD3, TACSTD2, ANKHD1, TRIM2, JUN, BHLHE40, KLF5, KYNU, TFG, RND3, IGF2BP2, SPRED1, KLHL24, ESYT2, DST, PHF3, TMEM51, EREG, CLCN3

Decreased expression (100):
GMDS, LYZ, PTMA, NPSR1, INTS6, EPSTI1, ARHGAP26, SP100, STAT1, XAF1, CHST11, PLSCR2, TPT1, RIGI, PARP14, PRKCA, VCL, TSHZ2, RNF213, HCN1, MX1, MAML2, TRIO, PLA2G2A, DDX60L,
DDX60, STS, EPHB2, ZMYND8, PATJ, RABGAP1L, RAD51B, RSAD2, ANKRD10, TM4SF1, CATSPERB, H1-0, DNAJC15, SQSTM1, AGAP1, TNS4, CUX1, CSTPP1, MSI2, AHNAK, CYP3A5, OAS2, MX2, ZSWIM6, SSH2,
IFIT3, PLSCR1, SYNE2, PMP22, PERP, ITGA6, GRIN2B, NKD1, NCOA7, IGF1R, APOL1, IER3, ARHGEF38, FBXO39, LDLRAD4, NAALADL2, SORBS1, CTNNA1, RPS24, DENND1A, C6orf132, ZNFX1, PTK2, SAMHD1, DOCK1,
TBC1D22A, NR6A1, DSCAML1, STAU1, ZBTB7C, HNRNPA2B1, SPIDR, EIF2AK2, ABCA1, TUFT1, ACTG1, EPB41L1, LAP3, IFIT2, APOL6, TM4SF19, RFC3, ARHGAP27, MECOM, KPNB1, SNTB1, FARP1, ASPH, SAMD12, DIAPH3
